NKG7
Homo sapiens, Harmonizome dataset LINCS L1000 CMAP CRISPR Knockout Consensus Signatures

natural killer cell granule protein 7.  (NCBI Entrez Gene Database, 4818)

Link: https://ncbi.nlm.nih.gov/gene/4818
Set type: gene perturbation
Association: gene-gene associations by differential expression of gene A following perturbation of gene B
Measurement: gene expression by L1000 assay

Increased expression (250):
IFI27, AKAP8, ISG15, KRT14, SGK1, ISG20, FXYD3, GPNMB, SPINK1, CXCL8, IFI6, STC2, RGCC, CXCL14, ADIRF, FOLR1, GPRC5A, ANXA3, CLTB, IFIT1, MX1, TRIM22, CA12, S100A14, SLC2A10,
OXA1L, ASS1, SPRED2, PENK, WIF1, GSTP1, RND3, PLK2, CA2, SIK1, TUFT1, SH3BP4, XIC, RFTN1, LIMA1, EZR, HECA, ABLIM1, KRT5, FKBP11, RELB, MIR22HG, NT5E, RAPGEF2, IRF9,
DEFB1, LMO2, MOSPD1, DNAJA3, MVP, DNAJB9, ATF3, INHBA, AREG, CDKN1A, MX2, TP63, MT1X, STAT3, EGFL6, GNAS, MT1G, ACTA2, GPR137B, CYP4B1, TPST2, LCN2, H2BC12, CEACAM6, BAMBI,
KLK5, EMX2, IL1B, PPP1R3C, DIPK1A, CNTN1, HSD17B2, MET, EDN3, DRAM1, SLC16A1, KRT6A, CAPN3, YPEL5, RAB29, TNFSF10, IFIH1, BTG3, ZNF281, FTH1, LAMP3, SLC31A2, SPRR1B, CSRP2, KLK10,
SPRR3, HMOX1, KCNJ15, PTGER4, MECOM, LGALS4, TRIM29, FABP1, AOC1, LBH, CHAC1, PTHLH, CEACAM1, FNDC3B, IL1R2, WIPI1, H2AC6, MNAT1, TAF10, SULT1C2, OPTN, MTX2, CRYAB, SP110, MT1M,
EIF2S3, POLDIP2, PI3, CLIC5, PPP1R15A, RRAGC, ITGA6, NEDD9, KRT13, MYO1B, IFIT3, BCL3, IRF7, COQ10B, SST, SP100, STAT1, PLXNA1, EHHADH, PUDP, KRT23, DDX21, OSBPL2, FOXG1, TAC1,
MXI1, SERPINB2, H2BC5, SERPINI1, TMEM243, CLCA4, TNFRSF10B, S100A10, MAB21L2, LGALS3, SCGB2A1, TIPARP, EMP1, STOM, SUGCT, STX7, COL17A1, CALML3, HSPA1A, IL1RN, BMP7, ANXA4, DKK1, RHOD, MAFF,
SNX3, VCAM1, IFI44L, JUNB, PTP4A1, ASNS, LIMS1, SUPV3L1, AHCYL2, SYNGR2, PLSCR1, RSAD2, LAMC2, CTSH, NFATC3, SLC26A3, CHEK2, RHCG, PRSS21, SMAD3, PRAME, REEP5, SPRR1A, LIMK2, PPP1R16B,
BMP2, RAB9A, ATP6V0E1, MYO1C, RASSF2, EPHA2, RGS13, SAMD9, KLF7, UCHL1, POSTN, DDIT3, USP9X, TPD52L1, DOK5, CD59, CEACAM8, AK1, SWAP70, RBMS1, THBS2, TNIP1, NFE2L1, PHYH, DNMT3A,
DKK3, HSPA9, ME2, MME, ZNF195, RBM34, SPPL2B, TDRD7, KRT6B, SPRR2B, GDF15, SLC1A1, CIB1, PPA1, SLC2A5, CCL20, TSPAN1, RNASET2, TFRC, DNAJA1, NXT2, ADAMTS5, RGS4, ACKR3, P2RX5

Decreased expression (250):
SSBP2, RRAGA, WDR7, RTN1, RPS4Y1, PDLIM3, NPY1R, CPVL, NUCKS1, NELL2, DEGS1, CDKN2C, FGL2, CDCA4, GLIPR1, DLK1, PTPRN2, SFRP1, PRR11, C7, PCSK1, KCND3, NID2, CLEC7A, ATP8B1,
GIMAP6, PEG3, MAP7, PLIN2, ZNF721, SRC, ZNF160, NLGN4X, DCLK1, SERPINA1, MAP3K5, CASP10, PAN2, BHLHE41, AGR2, NR2F1, NCAM1, CST3, ALDH1A1, NPTX2, NPIPB3, MGP, CHN2, CDC20, ZBTB20,
HOXC6, PCP4, EFHD2, RAD23B, NID1, OLFM1, NR2F2, DNAJC12, TRMT5, SNX10, H2AX, NTS, HMGB2, LPAR6, KDM5D, HSD11B1, NEFH, PBX1, HHEX, USP7, CPB1, RUFY3, LMNB1, TFPI2, GRIA2,
COG7, PRKCB, PRKAR2B, ITM2A, MAFB, CPE, COL1A2, FKBP5, DPYD, LMNB2, RAB20, COLEC12, FADS1, KYNU, TNC, FBXW12, HS2ST1, RNF167, TADA2A, ADCY1, MMP7, HOXB6, FUS, AP1S2, CARHSP1,
GAS1, CLGN, CD36, CADPS2, KIF20A, SRPX, H1-10, CYP1B1, ZBTB18, MS4A6A, NOVA1, DNMT3B, CLEC11A, HAUS2, SELENOP, REEP1, ACAT2, PLN, OPN3, CCR5, MYH10, RNF144A, SIRT3, F13A1, KANK2,
HNRNPD, NMU, LARS1, SDC2, BIRC5, PIK3R1, INPP5A, TOP2A, LGALS13, TXNIP, IFT74, ENPP1, IGFBP5, FCGR2A, CNR1, CCR1, MS4A4A, KCTD12, NUP85, GIMAP4, DHFR, PRKDC, NRN1, KIF18B, DEK,
EMP3, MARCKS, TMX4, RCAN2, AGTR1, IKBKE, IGSF6, CCR2, RARRES1, SLC37A4, PBX3, ZC3H13, GPR183, JPT2, DIP2A, HNRNPR, CD302, SORD, TLE2, PDZRN3, DPYSL2, KLF3-AS1, CCNF, SLC26A2, BMP4,
WT1, SORBS1, CD99, KIF11, SERPINE2, CYBB, CGA, COPS4, ZNF611, PCDH9, A2M, INSM1, DES, STON1, HMGN5, DENND4C, TLR5, LEF1, TGFB1, LSM2, HELLS, GUSBP3, CTSC, BMPR1A, DAPK1,
CDC25B, GINS1, SPAG16, IPO5, RCBTB2, PRIM1, MGST2, AKT3, PDK4, FANCL, KIF15, TNS2, INSIG1, SEC23A, ANP32B, MAP1B, CD300A, PIMREG, GIMAP5, DHCR7, CITED1, KLHDC3, SERPINB9, EFNA5, HOXB2,
ADAM28, IGFBP1, FUBP1, ADGRE1, NREP, PELI2, ANKRD10, CX3CR1, GTSE1, TARP, CD320, SLC43A3, ICMT, SEMA4D, NCKAP1L, KIF20B, NAP1L2, CBX5, DLGAP5, GAPDH, NEK2, NRXN1, ACTC1, THBS1, GUCY1B1
